GSE210682_2_v_3_methadone_human
Homo sapiens, Harmonizome dataset RummaGEO Drug Perturbation Signatures

ipsc cell line control (vehicle) biological replicate cortical organoids vs ipsc cell line methadone biological replicate cortical organoids (RummaGEO, )

Study: GSE210682
Link: https://rummageo.com/term-search?q=GSE210682
Set type: drug perturbation
Association: gene-drug perturbation associations by differential expression of gene following drug perturbation
Measurement: gene expression by RNA-seq

Increased expression (1360):
OLFM1 TSPYL4 TXNDC16 SPAST OTP ABCC8 BRWD1 GLS2 KLHL13 STK32A FKBP1B KLF12 KLF6 KLHL23 TRIM9 NRSN1 SP4 UBXN2B SLC6A5 JAKMIP2 SPOCK3 LZTS3 SPRYD7 RIMS3 ARHGEF15
VAV3 H2BC15 TMEM35A NPR1 TMEM120A TMSB4Y MAPK8 ZFP14 MORC3 ZNF415 YWHAG LNPK POU3F4 STARD3NL TERF2IP MLC1 NLK ANKS1A ZFYVE9 SLC32A1 ZDHHC14 SLC4A1AP ZSWIM3 KHK LYSMD2
GSTT2B ZNF215 ARL3 FUT5 PORCN BTBD10 MMGT1 CTNNA2 LETM2 ZFP37 CD200 ACTR1A TKT HDGFL3 ANPEP PPP2R5B DNAJA4 FRAT2 MACROH2A2 ZBED8 TMEM196 C2orf80 TERF2 MTTP HS6ST2
GDPD1 CERK IFNAR1 SLC35F4 HDX SGSM1 APBB2 MB21D2 SLC4A7 NKD2 NAPG SNX16 MORF4L1 IFT20 SSMEM1 GCH1 ZDHHC17 ASGR1 ZNF385D TRIM44 HTR4 SYT12 GABRR1 HOXD9 CYGB
FOXD3 MSANTD3-TMEFF1 PRKAB1 BRINP1 ZNF670 MYL6B NCOA3 BTF3L4 TNIP3 WAC SACS MTMR6 PLA2G4C NREP ZBTB26 PRPSAP1 SYT13 MLLT3 BIVM SH2D5 RGS7 PARP8 OPRM1 OTUD1 BEAN1
BNIP3L TMEM255A CCDC28B KAT2B C5orf58 ETNK2 C9orf40 EID2B EXOC1 CACNA2D2 ARPC5 POU4F1 FZR1 GPR83 PXDC1 STMN4 C1QTNF3 PLXDC1 SLC35G2 ADCY7 GALNT9 TUBB2A ZNF136 DNMT3B ZNF703
PADI2 HSPA13 DIXDC1 RAB6A KLHL32 RHEB CFH ANKRD9 RNF19B MBLAC1 NUDT3 FAM133A CDC42EP2 CDC7 NHLRC1 ZHX1 NSFL1C CEBPA MAB21L2 G3BP2 C17orf58 TTC21B TCERG1L ZNF471 ZNF738
MINAR2 PLSCR5 CERCAM PURG REEP1 MECOM GPR139 IRX2 CNTN6 GLTPD2 UQCC6 KCNN2 YBX1 WDR37 KLHDC2 KLK10 NUDT11 GRPEL2 KCNE4 LEMD1 SLC1A1 BEX5 PMP2 MTMR2 DNAJC27
PMS2 TRIB2 VDAC3 AKR1C2 LRRC28 MARCHF3 MMD H2AC11 INA CACNA2D3 PPP2R2B EPHA8 SHOC2 AASDHPPT ZNF569 HTR1B ACYP1 AKIP1 HOXB2 NEFL ZC3H8 GNG2 ADARB2 DCLK1 KHDRBS2
SIRT2 CFAP97D1 NR4A1 RNGTT BTG1 GRM7 ANKRD46 RNF187 ATAT1 SPTSSB EFNA2 MAP6 PIP4P1 MAPK6 FAM120B UBE2L6 PITHD1 SATL1 ABAT FOXN3 NRL RND1 PRR5L PLPP6 HOXA1
PDIK1L RNF157 ONECUT1 NSUN5 TYRO3 GALNTL6 VMA22 LRRTM2 PRRT4 SNCG IRX3 NDUFAF5 VSTM2B HOXA3 SPSB4 TLX3 RAP1GDS1 KIFBP CLTB FGF7 USP20 DUSP4 IDH1 PHTF2 KLHL20
FKBP7 KLC1 RAB27B ASIC2 UBA6 GPR22 VSTM2L MAP3K13 GBX2 MEIS1 DPPA4 NRG1 UBC EPHB6 PLCXD3 RUSC1 RFK RAB30 ELMOD3 ACOT7 CPEB3 RND3 CA10 HS6ST1 B3GAT2
STAM PRKRA RND2 COX6B2 TPPP TCEAL1 KLHL42 POLDIP3 LOC390937 BSDC1 MAPK10 PRKCD MICU3 AOC2 TMSB10 GLRX DENND5A ZNF212 FAM228A EPB41 RBMS3 SBDS AQP11 DYNLT2 DDIT3
PRR23D2 PDHX YAF2 DPPA2 SERINC1 RHOF MOB4 TMCC1 RBFOX3 PNOC HOXD3 PKIB CLDND1 PIGC TRIM16 COL26A1 SKOR1 DYNLL2 POPDC3 TSC22D1 ING4 KLF2 RWDD2A ANKRD6 PRKAR2B
MSMO1 MFSD11 ZFHX3 MXD1 ARHGEF4 PRKAB2 ACVR2B HMOX2 ONECUT2 DNAJC5G RELL2 SYT2 H2BC26 GATC GPRIN3 PLXNA2 NDFIP1 ETFB LRRTM1 HINT3 MPP3 PAQR3 GLRA1 ADGRD2 GABARAPL1
C10orf88 MTF2 FUT1 VTI1B ULBP3 USP9Y GALE ZNF329 MMP24 PDXK SAMD8 ADPRM AOC3 INSIG1 CXXC4 HSF2 LIN7C ZNF540 INPP5A DNAJB6 ZNHIT3 MOSMO STXBP5L STAM2 TUBE1
CERS6 BIRC2 NPPC FAM220A KCMF1 RIPK2 RALYL HMX2 FGD3 FER TRAPPC2 PPP2R5C OPTN TFAP2A FAM177A1 SEPTIN7 ZC2HC1A COCH SOX4 NUDT10 PIWIL2 GRIN2D MUC12 SENP7 HIGD2B
PDZD4 ZFAND2B CASK ZDHHC13 SEPTIN6 AKR1C1 NALF1 TCEAL7 CD8A ONECUT3 ISG15 PALM3 GNG3 PCP4L1 ATG12 INPP5F CAMK2N2 MAGI2 RGMB TACR1 MAPRE2 TMEM100 SSBP2 CALCRL STMN3
PGBD5 ERCC2 HABP4 KANSL2 CDKN1B CDH8 CITED4 ZNF420 RCAN2 PI4KB SGTB MAP4K3 ZNF222 ST3GAL5 SKAP2 VSNL1 EPHB3 FABP5 NOVA1 PPP1R15B DAAM1 SPATA6L TIMP4 ARPP19 SLC18A3
DDHD2 ZNF250 ZFAND1 FAM131B PPP2CB ACSL1 RNF144A PDE3B CAPRIN1 GDF3 RPS6KA2 KCNK3 KCNH5 CCDC184 PCMT1 CEP15 FADS6 BEND4 LGALSL JUND BEX2 CLASP2 DORIP1 CCL27 ATP8A1
SLITRK1 RHOT1 EXOC8 NTN4 BTN3A1 ALDH1L1 TMED8 ZNF879 PIP4K2A PROC GOPC QDPR PNMA8B CEBPG KPNA1 DKK3 MDGA2 UPP1 SLC39A10 KCTD7 OSER1 PAIP2B SYNGR1 TMEM44 KLF11
SYCP2 PRKCZ PTPRE MLLT11 SLC35E4 TSPAN5 LYSMD1 MARCHF1 RAB3C APBB1 TEX14 FBXO25 PTPN5 AOAH PPP1R14C TADA1 MISP3 CHST15 SORCS3 NDRG3 TTC13 CKLF-CMTM1 DENND2A KCNIP1 BTN2A1
SMPD3 ANO3 ARHGAP8 ACSBG1 ATP4A RGS6 KCTD13 GCNT2 BLCAP TTBK2 ELMOD1 PCDH9 ACSL4 BEND5 PAX8 SMIM29 UBASH3B TSHZ2 LBX1 FNIP2 IL11 PCDH18 TTC7B CDK17 COX18
C17orf113 DHPS TLE5 NT5C3A ASXL3 TDRD12 REM2 ZYG11B PDZD9 GDAP1 PHLDA1 KPNA5 XKR4 PJA1 GNAI1 JARID2 SUPT7L DOK4 TOX3 CDK8 FCHSD2 CYRIB PCDH10 TPST1 RUNDC3B
TRIM2 ABHD14A-ACY1 BTBD8 DUSP12 BLOC1S6 HOXB3 C2orf72 LCP2 RARA SHROOM2 SYT9-AS1 B3GALT2 GRK5 MED10 NDNF SLITRK2 TMCC3 DBX2 DYNC1LI1 ABCA5 RGPD8 TAFA1 IFIT3 CABYR RSBN1
SCN3A FAXC C16orf89 P2RX5 PGRMC1 CACNG1 RUNX1T1 CALM3 ATP6V0B FAM216A MXI1 KLHL8 MYOM1 MRFAP1L1 SHFL ZNF274 TAGLN3 UCHL1 HSD3B1 GNG4 DIPK1A HOXD8 UBE2N UNC119 LMBR1L
ACTR10 MATCAP1 GABARAPL2 ZNF14 THBS2 BPGM PDE6D LURAP1L PANK3 TUFT1 NEGR1 AKT3 LMO1 NAP1L3 FAM117B TUNAR PLPP4 PDE4D NME1-NME2 PPFIA3 NTRK3 EIPR1 SCN1A PPP1R16B TRIQK
IRX4 EDIL3 ALKBH3 VTA1 BEND6 NKAPD1 NAP1L5 SVBP POLR2K ELAVL2 MAP7D2 ZNF689 PKIA ADGRA1 G0S2 USPL1 ADIRF LYPD3 SCAI SCAMP5 VWC2L PXK MBLAC2 SPMIP8 KCNA3
C9orf72 RAB5B CHRM3 TTC32 TRIM36 PPP1R1A CCNE1 HOXA4 SCMH1 MAPK9 CXADR LARP6 YIPF7 RGS2 SIRT4 CACNG2 WDR41 DNAJB2 BORCS5 DNAJC18 RAB12 FNDC9 HRNR CELF1 TRAPPC3L
TRIM54 RIC8B TRIM13 TSPAN7 YWHAQ STMN2 ENTPD4 ZNF699 HOXA9 KCNH2 SCAND3 SNRNP27 DPP10 SEPHS2 PLCB4 COX7A2L RIMBP2 SYTL2 MMP16 RARB PALM2AKAP2 WNT7A F12 NKX2-5 SYT4
ARMCX1 CRABP1 MAX TSPAN13 SMIM8 SST RASSF2 SC5D WSB2 SCD5 CACNB4 CAMLG TRIM27 GATM CHGB PRICKLE1 PGM2L1 SRSF12 MTSS1 KRT222 SCAPER LIG4 DYM ITPRID2 STX12
MARCKS TXNRD2 POU3F2 LGI2 IFIT5 ST8SIA1 ATXN7L2 SHLD1 FIGN DUSP19 EBF3 GPX3 INSYN2B UBE2H SENP5 ASIC4 GREB1L TMEM266 ATG9A MLXIPL TMSB15B SLC5A7 CCDC3 COMMD3 CBX1
LHFPL3 DBNDD1 TLE3 PAX2 KCTD4 LRFN5 ABLIM2 KLF10 DCTN2 ST8SIA4 LURAP1 KLK6 AKAP8L PXYLP1 ZBTB41 CCDC136 IRX5 KCNIP4 MAPRE3 SNX30 PRMT2 SGIP1 NPY2R HBS1L RAB9B
PABPC1L2B ELMO1 PDXP APBA1 EIF1B RYBP RPRM SKOR2 CCDC71L PRR5-ARHGAP8 TRIM68 FOXA2 ERC2 TRHDE SUSD4 CSPG5 OXR1 CNTNAP4 GNE TUBA1A NXPH1 CHRM2 AKAP6 SARAF VWC2
LAMP5 CDH18 BLOC1S2 NPAS3 RBM11 PITPNC1 NAALAD2 AFAP1 PCDH15 PCDH17 TMEM242 TSHZ1 PTGER4 UBE2E2 GAD2 GIMAP2 TMCC2 PHF1 OBI1 DZIP1 CA8 AFTPH ANKFN1 SLC35G1 NAP1L2
FOXB1 SIDT1 CHRD IP6K2 CTTNBP2NL PTCH1 GLRA3 PSMC6 FGF13 ZFAND2A TINCR HSPA6 YWHAZ LRRC40 PPP1R18 FOXS1 ZNF138 GRIA4 VAMP1 PPP2R2D VAMP4 NGRN SPIN3 ZDHHC22 SLC39A6
ZNF765 TAOK3 TXNIP FBXL5 ZNF503 DCUN1D4 VSIG10L EEA1 ST3GAL6 VPS45 SESTD1 CPEB1 LNP1 GAD1 PPP2R1A ATAD1 PAQR7 NRBF2 PELI3 FAM241B ACHE RAB2B BEX4 C22orf39 GREB1
CMAS PRDM13 BRINP3 PPP1R3D PLCL1 ADO KIF26B MMAB GPBP1 CRYBG2 ALCAM TSC22D3 MAST4 LHX1 ENOPH1 LUZP2 ATP6V1G2 DACT3 SERINC3 TSKS DCAF5 PIP4P2 OR52N4 JPH3 LMBRD2
MOAP1 ATP8B3 ZBED11 SLC35A5 ZNF518B NYAP2 TAFA2 ZFHX4 COX20 PDE1B SEPTIN4 KCNK4 SEPTIN8 TIPRL LRP12 RASL10B UBE2E3 IFI16 RNF180 POU2F2 SHC4 KANTR CLVS1 IL17D HMX3
CAMSAP2 KIFAP3 SLC30A3 ASIC1 GPR137C RAB33A SMAP2 THAP8 STARD5 CPNE8 RHBDL3 ZEB1 UGCG RTL9 KAT5 SCRG1 CNRIP1 RERG STAT4 C1orf52 SNRPN CXXC1 NDFIP2 PDRG1 HBD
ZNF114 ASPHD2 LSAMP MEIS2 CD24 H2BC5 RAPGEF5 AFF3 YPEL3 SRD5A1 BUB1B-PAK6 PHACTR3 NKIRAS1 FANCE ZPLD1 ANKRD24 HOXC4 TRPV6 RAB10 COL14A1 PDE4B MACO1 MSANTD1 ZSWIM6 SLC17A5
FBXL8 GPR85 RBM4B C4orf33 FBXO48 ACTR6 MIOS VPS8 TBC1D30 SMIM13 PPP2R3A PRKACB ZNF461 NCALD IGBP1 IGLON5 CHTOP TRNP1 AKAP7 MESP1 PIK3CA MED21 ITFG1 DNAJC22 SCML4
MAGI3 DGKH PGBD1 EPC1 TMEM81 PPM1L ZCCHC12 RNF2 P2RX3 CRBN SLITRK3 PTGR3 TRPC4 CPEB4 PTBP2 TTC9B ASTL YPEL4 BMAL2 LORICRIN DEPTOR RNF122 SPECC1 ANO5 STXBP5
ABLIM3 TRIM7 FNDC4 SERPINE2 PCYT2 LIN28A GRHL1 ZNF83 TAC1 C11orf71 RELT NKX6-3 DCBLD2 HOXD1 FBXL2 C15orf61 GLYCTK ASB8 SYNGR3 RTN3 LTA EML2 TSLIG2 LPCAT4 HOXD10
DTNB SCN3B UBE2V2 NEFM GFRA1 ZNF675 TMEM178A KLHL1 ZBTB46 DCLK2 CLEC4F DPF3 CCDC90B ANKRD13A VSTM2A NKAIN1 CELA2A EPS15 ZBTB6 MGAT5B MEAF6 STK32C ST8SIA3 METTL22 GDNF
RIMS4 TMEM9B PPM1K HCN1 PTGES3L DCBLD1 FRAT1 HRC KRABD5 ARL15 SV2C RTN1 TDRKH VAT1 LZTS1 PTS NSD3 ERICH3 SVOP STX7 CDH22 DUSP28 CYP27C1 SLC60A1 ZNF74
KCNJ11 RAB39B CLEC4E GSTA4 MYO1B GPM6A ZFP1 TMEM169 SMAP1 SERPINB9 CCDC82 PDLIM3 ARMC8 ZNF430 TTC3 BASP1 RHOB NSF CDIN1 IDI1 ZBTB38 PAIP2 ZNG1F NAA10 CIB2
SUGT1 YWHAH GRM4 GBX1 SFXN1 LIMCH1 KLHL18 C22orf42 AP1S1 TET1 ARHGEF10L CPNE7 UBE2QL1 EPM2AIP1 TBC1D12 KLHL5 MTMR7 ANGPT1 BATF3 HTRA2 ANKMY2 SLC25A4 GNAS ACBD5 RNF152
PPA1 AMN1 LSM8 CYLD HPCAL1 PCDH8 RCHY1 TRIM52 SH2D3C WNK3 CADM4 SHOX2 GDPD5 TBP CDH24 C2CD5 SLC1A6 DNM3 UFM1 NTAQ1 TOX2 FBXO27 PHLDA3 NALF2 PJA2
SH3D19 LRRTM3 SMIM18 CSRNP3 BCAN HOXD4 TUBB2B WDR82 STAU2 NUDT21 PLD5 ERG28 MAGED4B NOTCH4 RNF220 SSBP3 NTRK2 TMEM87A TM2D3 KANK3 RBFOX2 HCFC2 PTCHD4 SNU13 SLC16A14
SMURF1 SH3GLB1 SLC8A1 CDKN1C NADK2 FXYD7 SYCP2L EHD3 CCNI LCORL PLEKHA1 SHF RETREG2 AKIRIN2 MPZ HOXA2 ZNF25 ZNF627 SLC25A18 MAP4K2 EPHA6 CCDC73 MSANTD4 AK5 BIN1
DIPK1C PODN ZBTB16 SMIM10L2B DNAJC12 SH2D7 GDAP1L1 KIAA0513 ARL6IP5 AKAP12 CTXN2 AMPH SCRT2 DUSP7 PWWP3A UCHL5 TRIM71 CLVS2 TM4SF4 NTN1 RIPOR3 RPS6KC1 PRRG1 PTPRH PRPSAP2
CRELD1 TOX MATR3 TMEM176A NAPB ARHGAP36 SSTR1 SNX10 TRAF3 CTIF ROBO2 VASH2 PHYHIPL ZUP1 NSG1 LRCH2 SMIM17 LSM11 HDAC4 C1orf21 GRID2 MID2 FBXW7 LYPD1 CTXN3
SERAC1 PRCD WDR47 GLRA2 POPDC2 PPIL1 MTMR9 DOCK4 DTNBP1 LMX1B ZNF248 CILK1 FAM161B FGF9 ATXN7L3 HS3ST5 CDC42 HERPUD1 ARIH1 PPFIBP1 DCK ANKRD12 IRX1 C1QL4 ZNF484
LRRC32 TMEM191C HSF4 CCDC50 VPS37A PDPN ALAD ADGRA2 CCDC92 PLPPR1

Decreased expression (1595):
DAAM2, LY6E, SRRM2, GSTZ1, KCNJ2, MMP14, STX18, DBF4, TMEM132C, KDR, DDX60, PPP1CA, LOC102724023, CHEK2, TBX22, CLDN6, PPARD, RORA, GABRE, SAXO4, CD55, ERLIN1, PSMC3, FRMPD2, WASHC2C,
SULF1, FOXG1, TRPC6, GSG1, AKNA, SACK1H, RSPO1, CREB5, FOXP4, HPGD, PDCD11, DNAH6, B9D1, KIF2C, CHPF2, IQGAP1, IFT74, CCDC146, TMEM168, CFAP119, MBNL3, MROH7, CHAF1B, CFAP298-TCP10L, SLC19A1,
QTRT2, MASTL, MAP3K20, SIRT5, BAZ1A, SERPINA3, LARGE2, ODF2, HBP1, HESX1, FBH1, BTBD19, MT1H, PGM2, MEPCE, URB2, EFNB2, MTMR10, APPL2, CARMIL1, KCNJ4, CPNE2, CPNE3, HJURP, KLF16,
NOL6, ZFP36L2, PLEKHG1, ANO2, CCDC88C, FAM13A, WDR72, ZNF587B, BAMBI, SCGN, DNAI3, SUFU, CD177, DDX23, RGL3, MDH1B, NOD1, CHRNA10, BRIP1, CDRT15, SPRED2, WDR54, SELENBP1, ENO4, GALM,
ROCK1, FUS, TFAP2C, LPCAT3, PRSS35, KNTC1, PTBP1, MMACHC, KIF18A, MYO15B, ADAMTS12, KHNYN, TAB2, DERA, PIGO, CFAP100, DIRAS3, RRM2, ADAMTS6, SMCO4, D2HGDH, OPTC, AP3B1, GALNT2, FGFR1,
RHOC, FAM114A1, CCNB1, IRAG2, PRMT5, AHCY, PARPBP, NAAA, PRKG1, CCDC57, MAPK7, DCDC2B, SLCO3A1, FN1, CLDN3, BACE2, WDR76, RBL2, RAD51, IGF1, SLC12A7, ZBTB1, HM13, ETV4, POC1A,
HYDIN, MYO5B, PCSK6, XKRX, EPB41L4A, CFAP221, C5, UBXN10, AJUBA, C1orf226, CDK4, FOXO1, CYP11A1, MORN1, DOCK8, SDC4, ARHGAP11A, QSOX2, TTLL3, P2RX4, NQO1, FOXQ1, GDA, NASP, EMILIN3,
SFT2D2, HECA, SGO2, HS1BP3, TTLL10, HIF3A, SEMA3B, DTL, CYYR1, STAT6, CSPG4, MYCN, MYH14, PALLD, IFT122, PDE1A, PLTP, WNT8B, MTMR12, FLACC1, LAYN, OPN3, WASHC5, PCSK9, CTNNAL1,
PLD2, TOM1L1, TMEM98, CHST7, LXN, GPR63, MIS18BP1, COL4A6, POLGARF, ADI1, GGA2, MOV10, C11orf52, CHD7, VWA5B1, HPS1, GCDH, CSRNP1, CSPP1, CFAP44, FHAD1, SELENON, LRR1, PKN3, ANLN,
SHISA2, TMEM214, GDF5, GAPDH, NCAPG, F11R, PGCKA1, FBL, SLC4A2, CDC25C, RSPO2, FAM111A, MCM4, DMRTA2, MAVS, SMC4, LRRN1, DNAAF8, SEL1L3, GRM8, NRN1, NUP62CL, CDC20, SORBS3, STOX1,
FLNA, ADAMTS8, CCNB1IP1, MGMT, NAB1, WNT2B, PCDHB16, ESPL1, IFT172, EBLN2, EYA2, HNRNPA1, RPS26, ANGPTL4, EFCAB6, PCK2, PTGS1, INTS3, EMX2, MSX1, HEG1, CCND2, TPP2, BRCA2, ATP7B,
DKC1, TCN2, SIPA1L1, LGI1, E2F8, HEY2, ABCF1, HRK, NOP14, CCDC178, COLEC12, SPAG17, GPX7, NCSTN, LHX2, CFAP46, GLB1L2, PAF1, RILPL2, PARP1, SERINC5, PRR14L, ABCG1, GTF2IRD2B, CDC6,
NCAPD3, ABCC6, RPRML, RBM19, PBLD, BDH1, IQGAP2, MAP3K19, LGALS3BP, ERLN, STRA6, TRMT2B, SMOX, PRODH, MARVELD3, NFRKB, STRADA, SEMA6A, TMEM252, DNAAF6, PARM1, SUSD3, CRTAP, VWF, TSGA10,
EML3, ST18, ERMAP, EZH2, GXYLT2, PCOLCE2, CDH23, TNFRSF19, HNRNPF, AHCTF1, RAB36, PYROXD2, IDNK, GAS2L2, ELOF1, TRMT9B, ANKRD45, SPRY1, P4HB, NRG4, MFAP4, RCL1, CKS1B, KANK2, C19orf44,
DNAAF5, IFI44L, TENM3, FAM107A, SKA1, KLF13, H6PD, BRCA1, WDR46, TTLL4, TLCD2, GDF7, MEF2C, CYP39A1, DOCK1, PRDM16, ARHGAP9, SRPK3, NCAPH, PGM5, PIERCE1, SLC35B2, LRRN2, CDC45, ACACB,
RAB33B, CFAP96, NCAPD2, CENPK, TOB2, SMPDL3B, KIF6, NHERF1, CDH20, FGFR2, FAT1, PPP4R3A, ACIN1, FER1L5, FST, PHF19, ASB13, PALMD, NEUROG1, CMKLR2, GNRH1, TMC5, PTGFRN, ADGB, SFRP1,
TIPE3, MLIP, SHMT1, RCC2, IFT56, ADPGK, MYO5C, PUS7, HNRNPU, ZNF844, FMO3, TTC12, ASL, CHRAC1, MESD, BAIAP2L1, GALNS, PRR29, PIMREG, PFAS, GNB3, VSIG2, TMEM234, IRS4, IFT88,
SOSTDC1, LINC02610, RMI2, SLC25A2, NCOR2, MYBBP1A, TNNC1, SHROOM3, BPHL, IAH1, MMS22L, NSRP1, ANXA6, HSPG2, PRR22, SMARCC1, C6orf118, CFAP157, RRM1, PLOD2, HNRNPM, NDC80, UHRF1, DDIAS, AUNIP,
VEGFC, CYBRD1, SSX2IP, NFIB, SSX4B, MAPKAPK2, C4A, EBF2, NEMP1, RASGRP1, CYB5R2, HYKK, MED20, RHOJ, POLR1D, PIH1D1, AXIN2, EZR, PGGHG, FARP2, LMNB2, BUB1, ETV5, REEP4, CRPPA,
ARAF, B3GNT9, PCARE, TSR1, ZNF367, MTOR, MYO3A, CDK2, RAB34, CFAP70, MICA, ARHGAP31, SYNCRIP, DENND1A, PTPRK, CCDC91, MCCC2, KIF23, CEP162, EGR1, LIX1, CENPW, ZNF132, FLVCR2, SP8,
PKP2, FOXM1, ADH6, MCM10, TLL1, GINS1, DNPEP, FYB2, CDKN3, SPATA13, DAG1, MRE11, FIRRM, LRP10, ENTPD5, CACNA2D4, IL17RA, KATNA1, TP53BP2, TNNI3, SDR42E2, SPON2, PARP4, FHOD1, RAB38,
CMBL, SUN1, ESYT2, PCNA, IGF2R, ZDHHC7, ORC6, VSIG10, CCDC47, CCNE2, TLN1, PGAP2, ANKDD1B, DKK2, PROKR1, RASSF9, SLC16A12, POLA1, SLC39A12, URB1, GRAMD1C, OTX2, GPD2, EMP2, UBE3B,
ZFP36L1, LAMA2, EWSR1, NR1D1, PPP1R1B, LRIG3, TM4SF18, EIF3K, DNAJC7, RSPH10B, FHIP1B, MITF, NDE1, ITPR1, SCPEP1, PABPC1, DPP9, EPHB4, CFAP65, NHERF4, DHX32, IPCEF1, UPK3BL1, PRX, ASF1B,
SLC35A4, DNAAF4, CDKN2C, AOPEP, MYO3B, CDK18, HNRNPK, RRS1, NEUROD6, A2M, NFATC3, TPX2, HSD17B10, RAMP3, NEK10, KRI1, GINS4, GAB3, CDCA7, ADAMTS19, NUP98, HEBP1, SAMD15, POTEF, CPXM1,
GPATCH4, UTP20, WDR1, FZD8, BSX, AVEN, VWA3A, S100A10, GJA5, IL17RD, COL2A1, SFXN2, LSR, LINC02560, TELO2, CDH2, BCO1, PGF, NCKAP5, TNIP1, GCAT, AASS, DSG2, CENPL, SLC25A48,
SORCS2, KIAA1217, EIF3C, INCENP, POFUT2, BCAM, GPD1, DARS2, PDIA3, PRIM2, GDF10, PRKD1, WNT1, TMEM63A, WDR62, IL13RA1, NYX, ANP32B, RIOX2, MSRA, ATP10A, MAPK15, KIF24, CFAP57, LAMB1,
SPAG7, BRD8, TBL1Y, FZD1, POGLUT3, PAX6, TMPRSS5, PACSIN3, ZNF185, RAI14, ADGRA3, LMX1A, NMNAT3, MYO1H, DNAAF11, DSN1, BUB1B, MYLK, DIAPH1, SMARCA2, CDHR3, GPR143, LMNB1, POLD2, ASS1,
RBM3, IVD, PHGDH, DNAH11, DDB2, HNRNPD, IGFBPL1, MCTP1, IPO8, PLP2, POLA2, NID2, MTHFD1, NPHP1, SFXN5, TPBG, SCUBE3, GRB10, CNTN3, ANTXR1, NXF1, NEK5, RBMX, DEPDC1B, WIF1,
CCT6B, ANKEF1, PTPN6, SLC2A4, SREBF1, BABAM2, RARG, IFT81, MOK, STXBP2, DUSP18, ALPK2, FEZF2, NHLH1, ZNF135, SERPING1, ADA, GNG5B, PHYKPL, ERMP1, SPART, KRT18, GLI1, ANKRD28, CDK5RAP2,
NR2E1, DHX9, TYSND1, THADA, PRPF38B, ZNF467, TTK, VSIG8, MCM5, MS4A6A, ADSL, DNAH1, TMEM131, COL5A1, GLMN, PIP5K1A, SFRP2, SEPSECS, OCIAD2, GCFC2, SSH3, TCTN3, PROSER3, CWH43, KIF4A,
RCBTB2, TYMS, LITAF, NUP188, RYK, AHNAK, DHX40, NBPF14, FRMD6, DCDC1, DENND11, TAS2R43, PSTPIP2, ENO3, CGNL1, MEGF6, GNAI2, DNAAF3, MCM7, SIRAL2, CHAF1A, DMKN, C1QTNF6, SAMD4B, STRIP2,
SCN5A, SNX5, E2F2, NUSAP1, KIAA1671, DDX11, POU5F1, GTF3C2, MKI67, CYP1B1, TPCN2, CCDC40, CATIP, LEF1, RNF216, FAM117A, GOLGB1, SLC30A2, SLC37A4, HOOK2, GLI2, HDAC9, MRPL37, SH3RF2, CRACDL,
ZNF154, DSCC1, ITGB3BP, PPFIBP2, IL1R1, SGPP2, HDAC1, CTTN, GLB1L, STING1, ATOH8, TSNAXIP1, MORC4, PPEF1, ST6GALNAC3, BMP1, MCM6, NOTCH3, RD3, IPO4, IQCC, PDGFC, UROD, CFAP91, SLC17A7,
NFATC4, FOSL2, GAS1, USP43, AXL, ARHGEF39, AIF1L, NUP37, ANO4, TRIP13, CENPE, FBXO5, CPAMD8, B3GALNT2, GSTM2, EIF2AK1, TBC1D1, TMEM94, SLTM, EML1, HMGN5, RFWD3, ADAMTS15, E2F1, CA4,
ZNF850, ABRACL, RAD51AP1, ATAD2, FCGBP, TSPAN1, DSC3, APCDD1, CHODL, CASP7, ANXA11, ACOX2, PLOD1, ERBB2, ACVR1, C4B, DLG1, GLYR1, KITLG, RNF43, ZFAT, TRAIP, THOC2, CCDC18, NOTCH2,
PMP22, TPD52L1, DHFR, FRRS1, GPR149, CTSC, ABCC4, ITPRIP, ISL1, DRC9, P3H2, DDX60L, SF3B3, IFITM2, CFAP298, WDR59, RXFP2, CEP192, CSF1, CLBA1, TTC21A, DNAJC15, HHATL, PIEZO1, LRP1B,
LIMD1, STK36, SRSF6, EMX1, DRC3, CPM, POLR1A, CD248, TK2, ABHD6, PHTF1, GTF2H1, E2F7, ZIC5, ODR4, TNS3, PLEKHA7, LMLN, C21orf58, TCF7, TANC1, DNAJC5, RASEF, RASSF3, BST2,
GALNT12, RAD54L, THOC5, PLK4, SAXO6, FUT4, DNAAF19, ELL3, CFAP99, RANBP10, ZGRF1, RAD18, E2F3, APEX1, AGO1, CCDC150, KANSL3, PRKD2, NDC1, HHEX, SCARA3, CEP135, ZBTB18, THBS3, DDOST,
GOLGA4, LRRC46, RHOBTB1, LAMC1, C10orf67, PPCDC, GINS2, PSKH1, SHC3, BTBD7, LIPT2-AS1, PMF1-BGLAP, NCAPG2, SLC2A10, SHCBP1, CNTNAP2, STK17A, GREM1, TOR3A, GASK1A, KIF18B, CUL7, HR, KPNB1, KIF15,
DCAF8, NMRAL1, NME5, TRIM25, CYB5D1, EYA3, METTL1, HMGA2, TLR1, SERPINB6, NUP210, LPIN3, SLC7A11, FPGS, COL21A1, KNL1, PLCB3, TLE1, EFNA4, DRC7, PARD3, ADAMTSL4, STARD13, MAP7D3, COBLL1,
CLCC1, RNF148, TRIM56, TMEM185B, ATP1A2, KNOP1, TMCO4, TK1, NHLH2, TRIM59, ZRANB3, KIAA2012, POFUT1, HORMAD2, PIF1, LAPTM4A, CENPH, C10orf105, PTPRC, CELSR1, KATNIP, WLS, PSAT1, ZMAT1, MYCBP2,
CFAP251, KCNU1, ATP11A, MDC1, COL8A2, PLAUR, PES1, IQGAP3, IKBKE, CD82, UBXN11, PLXNB1, PRSS48, RFT1, IFITM3, DHX58, RNF224, IRF6, ISLR2, USP51, DEPDC1, ADAMTS3, EPDR1, GPC4, FANCI,
DMRT3, DDN, CDCA8, HELLS, ERCC6L, SLC31A1, PBXIP1, TGFBR2, PELI2, GOLIM4, CCDC14, SLC34A1, HPSE2, PLS3, CAVIN2, ASPM, SACK1D, SIX3, RPN2, DERPC, MYB, CNTLN, MTBP, CDC14A, IGF2BP3,
WDR35, IDH2, TTF2, TEX10, LOXHD1, SLC16A8, NPM1, PRKDC, CLN6, DAND5, EVC, CDK20, ANO1, SPG7, ACSS1, GLI3, PIP5K1B, NUP107, TRAF5, DGCR8, SFPQ, ZIC2, CAVIN1, ASAP2, RSPH4A,
STX11, CEP164, PRELID2, OTOF, C3orf62, CORO2B, COL9A1, CRB2, SMIM12, EIF3B, CTSA, MED12, DYNC2H1, FCGRT, SLC43A3, CDCA3, IL33, CYFIP1, ALOX15, ENOSF1, FOXN4, MYH9, NFIA, IFT80, GCA,
WASF2, LYN, RTKN, BMP3, DHX37, LRGUK, GLMP, KIFC1, F5, ITGA2, EOMES, TACC3, ARHGEF16, ATF7, PPWD1, PARP12, RABL2A, VANGL1, VIT, ABCA13, GRN, NHSL1, GALNT10, FANCA, WDHD1,
CIP2A, ZNRF3, KIF20B, OAF, ZFPM2, SOX5, HTR1E, PARP14, PRC1, CFAP58, ADAMTS17, LAP3, CCDC8, C1RL, PPP4R1, ARMC2, PLIN4, MYBL2, DNAH7, BMS1, CDON, CPLX3, HNRNPA2B1, PLEKHG4B, BHLHE40,
DYNC2I1, ALDH18A1, GJB2, SLC25A15, APH1B, PCLAF, CEMIP, KCNIP3, GALNT5, CEP152, THSD7A, BMP7, SPDYE2, SMIM44, SIRT7, EFCAB12, NAALADL2, AGA, ZWINT, GGH, CFAP61, LRRC52, ERMN, B3GNT2, SNW1,
NBPF10, PLK1, NRIP1, KCNE1, LRRC42, EFCAB10, CNGA3, CALU, GAS7, FOXL1, KLHDC8B, LIMS2, BTG4, POLD3, ARSI, TFDP1, TMEM67, LHFPL2, SUPT6H, CALCOCO2, AKAP8, FEN1, ECHDC3, TRPM1, CASP6,
RFC5, PRSS51, EGFR, CDAN1, SDK2, RBM47, PRMT2IP, ATG16L2, BMP4, OIP5, ACAD10, DHX33, BLNK, MASP1, TEC, USP40, SRRT, TSKU, TP53I3, AURKA, KLF9, PABPC1L, LHFPL6, SLCO4C1, F3,
GRAMD2A, MARVELD1, NUP85, C1orf115, CTDSP1, QTGAL, ABHD15, ECT2, POLH, LLGL2, BLM, BSPH1, MBOAT1, WDR90, HDLBP, TP73, CENPN, IGF2BP1, ARSD, UGT2A3, BARHL2, TPR, TRPM3, MMP2, PUS1,
ST3GAL1, BBS1, TRRAP, RSPO3, TYRP1, RTKN2, NOM1, COL5A3, MYO10, PTPMT1, BTN3A3, MSX2, ACTN1, THOC6, SPC24, KIAA0753, ADM2, TCF7L2, XRCC2, CUL4A, STIL, PRR27, SLC38A11, SLC13A3, COL4A5,
TRIL, CTDSP2, ESCO2, ZNF594, ATRIP, TM4SF1, THTPA, CCNJL, OTX1, ANKS6, PAICS, TTPAL, DIAPH3, GATA6, IFI44, ARMS2, ENO1, PON2, KIF20A, STYXL2, RNLS, MCM3, ANKHD1-EIF4EBP3, NEUROG2, PPRC1,
XRCC6, TAGLN2, ITGA6, CDHR1, TMTC1, CD44, NEK11, ADAMTS9, TULP3, SLC6A16, MAPKAPK3, WDR93, SLC44A5, CDCA5, LARS2, IKBKB, HROB, ZNF76, SPINK2, SHQ1, GANAB, DHRS4L2, CCDC33, CHRM1, NR3C2,
SP5, XKR8, TBR1, HEY1, BCL2L11, NIT2, NDUFA9, PRR11, SULT1E1, GEN1, NFIX, CKAP2, CFI, RSPH10B2, MFAP2, CFAP43, EYA4, TRABD2B, NELL2, EPOR, CRABP2, SATB2, JPH1, PLIN5, DNAI1,
ATP6V1C2, ZBTB7B, CYTL1, SPAG1, CCDC180, CASQ1, CLUL1, OR2B8, SEC16A, KIF12, PDCD6IP, HEATR1, CDCA2, COA4, AURKB, SAMD9, LTBP1, CCNA2, KIF14, COL9A3, AS3MT, SYNGAP1, FOS, UACA, CES1,
PLEKHG3, CFAP74, FZD6, CHD1L, TIMD4, EIF3A, PLAGL2, MARVELD2, MINDY4, CTSV, PYGM, DOCK5, PTGR1, EXOC7, PLCE1, PLAGL1, VASN, ABHD2, DNAH5, SLC24A4, OR5M8, TROAP, DDIT4L, ESYT1, DSPP,
NUP160, CENPO, IQANK1, KCTD6, EFHD1, CEP128, NUP50, SEMA3G, ALPK1, IFI30, TCF7L1, SUMF1, CHEK1, TAF15, CDCA7L, SNX1, ADAMTS1, VRK1, NPHP4, ANGPTL1, PTK2B, STT3A, IER5, CCDC175, CNOT1,
SULT1C4, FKBP10, WDR77, MBD6, POLE2, PROKR2, SPMAP2L, CEP83, THG1L, EFNA1, FAM111B, CKAP2L, METTL3, SLC47A1, HIF1AN, COL11A1, PCBD2, EPHA4, DISC1, BIRC5, KIF11, EXO1, IVNS1ABP, ACSS3, H3C7,
NTS, DTWD2, HNRNPH1, FAM110C, TRAK2, DMRTA1, SKA3, HSP90B1, FREM1, GTSE1, NUP205, GYS1, PLA2G6, EGLN3, TIMELESS, F2RL1, FKBP5, SEC14L6, BTN2A2, CELF2, LCN12, MSH5, SLC7A6, ABCA1, COL9A2,
MELK, FAM120A, DNAH9, CFAP47, COL12A1, MAP3K4-AS1, RNASEH2A, SETX, DNAAF10, DHTKD1, EIF5B, UCP2, ATF6B, STK17B, AREG, DOLK, AKT2, FBLN1, STUM, C1R, COL27A1, TGIF2, ZC2HC1C, CENPF, STX2,
TLCD3A, MCUB, PAQR5, MAN2B2, SLN, RIN3, SLC22A8, CMTM8, TAS2R45, OCA2, NBPF19, SYNE2, TBXAS1, ULK4, PDE2A, GCNT1, WNT11, MUC1, SPAG5, CENPU, HMGXB3, PIGG, UBR7, SSX4, LRRC3B,
ARHGAP10, TRIM38, DNAH12, CLDN19, IARS2, PRSS33, PCNX4, TICRR, TOP2A, AMELY, CCBE1, SCAMP2, CYB5R5, APLF, FANCD2, CYBA, ARX, ZNF600, TSTD1, MTMR1, SRY, DIO3, SLC2A1, VRK2, ACCS,
OLFML3, PKMYT1, CDK5RAP3, KCNA1, NBPF26, SKIC2, WWOX, OBSCN, TMEM109, HAUS6, ZKSCAN2, NKAIN3, KDM2A, PIEZO2, DCAF6, ZNF75A, B4GALT1, SLC20A1, EPHX2, NOTUM
